Organism: Homo sapiens
Source: Harmonizome dataset LINCS L1000 CMAP Signatures of Differentially Expressed Genes for Small Molecules
Set type: small molecule perturbation
Association: gene-small molecule associations by differential expression of gene following small molecule perturbation
Measurement: gene expression by L1000 assay

Increased expression (47):
GATA3, CBLB, GZMK, CCL5, GZMB, TSC22D1, SELENOP, ARID5B, FOSB, AKAP7, ANXA2, MARCKS, ID4, NKG7, 1060P11.3, GATA6, CD8A, CST3, CHRDL1, FEZ2, PTN, TXNL4B, NRN1, CD36, CALML5,
SATB1, SOX4, DSP, STK17A, PRF1, IGL, SOX9, BCL6, S100A10, BTN3A2, NQO1, KRT14, FAM13A, SELL, CLU, SCGB2A2, TSPAN13, NMT2, FABP7, CPVL, TM4SF1, F2R

Decreased expression (48):
VAMP8, PCDH9, MT1E, MMP7, KCNS3, FRZB, MAPKAPK5, GPRC5A, MTF2, SST, TM4SF4, MT1F, MT1X, SLC39A8, TUBA4A, CACYBP, SEC62, TMEM47, MUC1, TBX2, TMX4, CTSZ, TDO2, SNAP25, ALOX5,
DCN, HSPH1, CBR3, CD24, DDIT4, MAT2A, PPP1R3C, FGFR2, SLC2A10, SRGN, PRUNE2, TMED2, NOLC1, PLN, RRS1, ORC1, DEPTOR, HSPA2, EIF5B, HSPA1A, CHGB, HSPA6, CEACAM6

Set: BRD-K40175214_torin-1_HS578T_3_h_0.04_um
